Organism: Homo sapiens
Source: Harmonizome dataset NIBR DRUG-seq U2OS MoA Box Gene Expression Profiles
Set type: drug perturbation
Association: gene-drug perturbation associations by differential expression of gene following drug perturbation
Measurement: gene expression by RNA-seq

Increased expression (11):
- RPS29 (ribosomal protein S29)
- ATOX1 (antioxidant 1 copper chaperone)
- COX6B1 (cytochrome c oxidase subunit 6B1)
- NDUFA9 (NADH:ubiquinone oxidoreductase subunit A9)
- NDUFC2 (NADH:ubiquinone oxidoreductase subunit C2)
- COX8A (cytochrome c oxidase subunit 8A)
- PRDX5 (peroxiredoxin 5)
- RPS21 (ribosomal protein S21)
- DTYMK (deoxythymidylate kinase)
- RPLP1 (ribosomal protein lateral stalk subunit P1)
- VPS28 (VPS28 subunit of ESCRT-I)

Decreased expression (4):
- TMEM184B (transmembrane protein 184B)
- RPL11 (ribosomal protein L11)
- IREB2 (iron responsive element binding protein 2)
- ZHX3 (zinc fingers and homeoboxes 3)

Gene list: BC-91-YI62_0.1uM
Dose=0.1uM, 1-(1-(2-(4-Chlorophenyl)-2-oxoethyl)piperidin-4-yl)-5-(2H-tetrazol-5-yl)-1H-benzo[d]imidazol-2(3H)-one, Serine Palmitoyltransferase (SPT) Inhibitors targeting SPTLC2, SPTLC1, SPTLC3 (Novartis, 25027145)
Link: https://pubchem.ncbi.nlm.nih.gov/compound/25027145
